Gene set: Aspirin-500 mg/kg in Corn Oil-Rat-Liver-1d
Species: Rattus norvegicus
Database: Enrichr library DrugMatrix
Set type: genes differentially expressed in rat or human cells and tissues after a compound
Resource: https://ntp.niehs.nih.gov/drugmatrix/

Up-regulated or higher (294):
Aadat, Abcb11, Abcb6, Abtb2, Acaa1b, Acaa2, Acadm, Acadvl, Acly, Acp3, Adamtsl4, Adra2b, Adss2, Agt, Akap4, Alad, Alb, Aldh3a2, Ang, Anpep, Aox1, Apcs, Apoa2, Apoc1, Arap1,
Atp5f1d, Atp5mc2, Atp5po, Avpr1a, Azgp1, Baat, Bach1, Bmal1, Bsg, Btf3, C17h6orf62-ps1, C1qa, C1qb, C1qbp, C1qc, C1s, C4bpa, C5h1orf50, Carhsp1, Ccl6, Cd14, Cd302, Cd63, Cdh1, Cdh17,
Cept1, Ces1c, Cfi, Cib2, Cideb, Cisd1, Clpx, Clu, Cnppd1, Col18a1, Comt, Cops9, Cox5a, Cpb2, Cpn1, Cpne3, Crat, Crot, Cse1l, Cstb, Cth, Ctsd, Ctss, Cuta, Cxcl12,
Cxcl9, Cyb5a, Cyp2c11, Cyp2f4, Cyp4f6, Ddx6, Decr1, Degs1, Depp1, Dlc1, Dmgdh, Dnajc12, Dnase1l3, Dpp4, Echs1, Eci3, Ehhadh, Eif2s2, Eif5, Ephx2, Etfb, F5, Fabp1, Fabp7, Fbp1,
Fbxo9, Fcgrt, Fcna, Fetub, Fgb, G0s2, G6pc1, Gars1, Gchfr, Gda, Gdf15, Gemin6, Gjb1, Glmp, Glod5, Glyatl2, Gnb1, Gnmt, Gorasp1, Grn, Gsta2, Gstm1, Gstt3, Hacl1, Hnrnpm,
Hp, Hpn, Hsd17b10, HSD3B, Hspa8, Hypk, Iah1, Icam1, Id2, Id3, Ing4, Inmt, Insig2, Ints13, Irf1, Irf7, Irf9, Itih3, Itih4, Khk, Pnp, Ldha, Lgals3bp, Lipc, Lman1,
LOC100910973, LOC302085, Lsr, Lypla1, Mag, Maob, Mapk14, Mat2b, Mgat1, Mgmt, Mif, Mlycd, Mrpl30, Mrpl43, Mrps12, Mrps28, Mrps35, Mtarc2, Naxd, Ndufa3, Ndufs7, Nipsnap1, Nipsnap3a, Nlrp6, Notch2,
Npc2, Nptxr, Nr1h3, Nsun2, Nupr1, Oas1k, Optn, Orm1, Osbpl9, Osgin1, P4hb, Pah, Papss2, Parp16, Pcca, Pck1, Pecr, Pgam1, Pitpnb, Plac8, Plg, Plpp3, Plrg1, Popdc2, Ppp1r3c,
Ppp4r3a, Prdx1, Prkd3, Proc, Prodh2, Prph, Psmb10, Psmb4, Psmb7, Psmd11, Psmd12, Psme1, Psmg1, Pts, Puf60, Pxmp2, Rab11a, Rarres2, Rb1, Rbis, Rcl1, RGD1561181, Rin2, Rnf139, Rnls,
Rpl10, Rpl35a, Rpl39, Rps10, Rps11, Rps15, Rps17, Rps6, Rtl8a, Sccpdh, Scp2, Sdc2, Sdhb, Sdhd, Selenbp1, Selenop, Serpina10, Serpina3n, Serpind1, Sigmar1, Slc10a1, Slc22a18, Slc22a7, Slc27a2, Slc40a1,
Slc6a13, Slco2b1, Slpi, Snw1, Spp2, Sqor, Srsf5, Stard10, Stat2, Stmp1, Suclg1, Sult1e1, Sult2a1, Dst, Sumo3, Swi5, Tbce, Tcp1, Tgm2, Tgoln2, Tmem150a, Tmem176a, Tmem205, Tmem50a, Tmpo,
Tnf, Tpsb2, Tpt1, Trappc1, Ube2l6, Ubqln1, UGT1A6, Ugt2b15, Upb1, Uqcrh, Use1, Usp18, Usp3, Vps29, Vtn, Ybx1, Ypel3, Zfx, Zfyve21

Down-regulated or lower (306):
Ppa1 Hnrnpf Uxt Alcam Rps19 Kdelr1 Emc3 Mgat4b Tmed2 Ttn Idi1 Gckr Cpq Pnpla2 Ahcy Pbld1 Myo1b Vps25 Bckdhb Hao2 Ctsf Tacr1 Shfl Pdia5 Psmc1
Gsap St3gal6 Pgrmc1 Nedd4 Pitpna RGD1565889 Acta2 Ibsp Lcat Hadh Cyp51 Erlin1 Abat Canx Ndfip1 Eef1b2 Smim14 Sc5d Msmo1 Rnh1 Cox7a2l Ndufb8 Ethe1 Anp32a Ndufb5
Tmcc2 Srd5a1 Ammecr1l Hspe1 Mrpl17 Kcna2 Atp5mc3 Erp29 Fmo3 Plbd2 Gdi2 Hhex Ivns1abp Vmp1 As3mt Vdac3 Psmd2 Perp Atp5mc1 Abi1 Tln2 Uso1 Atp5pb Akr1c3 Cyp7a1
Tardbp Apoe Ninj1 Tmem183a Nr0b2 Hibadh Tmed10 Nit1 Rps8 Bkgd Hspb8 Ca3 Alas2 Rnase4 Nedd8 Mpdu1 Pabir1 Ubl3 Acy1 Slc38a3 Aldh6a1 LOC685548 Atp6v0e2 Crem Retsat
Fads1 Gck Pacc1 Rpsa Dars1 Cyp1a2 Abcc2 Hmgcs1 Calm3 Park7 Rab5if Rida Rpl6 Tor1a Acads Rhoa Stt3b Mvd Ldlr H1f0 Psma5 Akr1d1 Cyp2e1 Fasn Dhtkd1
Serf2 Mpnd CES5 Gamt Timm10 Ldhal1 Bud31 Pon1 Birc2 Psmc2 Vdac2 Pdia3 SULT1C1 Timm8a1 Sec22b Sparc Serping1 Hsd17b2 Dnajc15 Katnbl1 Zfp354a Slc37a4 Rnf130 Copb2 Hmgn1
Rpl12 Enpp2 Mrpl41 Cyp3a23-3a1 Rps20 Tfrc Prkra Cd8b Csrp1 Foxa1 Cul3 Ltap1 Psma2 Slc22a1 Acsl4 Selenow Ndufa5 Tuba1b Fam98a Cox18 Otc Rbm8a Serp1 Zfp36 Esd
Map2k5 RGD1563521 Nfe2l2 Pi4ka Slc25a30 Timm13 Mrpl15 Akr1c14 Ube2b Cmpk1 Slco1a1 Mrpl53 Cpeb4 C4bpb Nme2 Eef2 Apoa1 Cebpa Sephs2 Hmgcr Fads2 Adora3 Herpud1 Cox7b Adi1
Dynll2 Fth1 Dpys Atp5f1a Pdia4 Tsku Golga7 Pccb Rbp1 Tmem256 Havcr1 Plk2 Psma6 Chmp5 Rnf10 Myh9 Acp2 Fbxw5 Cdc50a Cyp2c6 Rfx7 Mapk6 Pmvk Gys2 Trap1
Pemt Babam2 Ergic1 Rpl23 Eif4a1 Cldn3 Sds Sypl1 Pyroxd2 Tbca Apoa5 Fahd2a Tm4sf4 Slc25a25 Mpc1 Rpl10a Polg2 Enpp3 Selenof Serpina3c Hmga2 C9 Klf9 Dgat2 Smad5
Cmbl Sdf4 Manf Gbe1 Wbp1l Ifit2 Gc Ugdh Sdf2l1 Cops6 Copa Acsl1 Mrps23 Rdh5 Minpp1 Hspa5 Rps3a Ghdc Msrb1 Slc25a10 Asic3 Amfr Zfp36l1 Mtarc1 Nlgn2
Insyn1 Txn1 Shmt2 Gspt1 Urah Psma4 Sec11c RGD1309362 Zfand6 Kynu Isca2 RGD1565157 Cycs Kdelr2 Uox Gpbp1 Cdo1 Mgst1 Hrg Csde1 Serpina3m Cyp2c22 Xylb Pgap6 Slc2a2
Cyp2a2 Tram1 Rnf7 Rrp7a Ccdc47 Pigr
